Organism: Homo sapiens
Source: Enrichr library LINCS L1000 Chem Pert
Set type: genes differentially expressed after treatment with a drug or compound
Resource: https://clue.io/

Up-regulated or higher (171):
A4GALT, ABCA1, ABCA5, ABCA6, ACAA2, ADCK2, ADCY2, AHR, ALDH3A2, AMDHD2, AP2S1, AP3D1, APOE, ARL4A, ARMC1, ASRGL1, ATOSB, ATP2A3, ATP2B1, ATP6V0E1, BAHCC1, BCL7C, BEX4, BTF3P11, C2CD5,
CA3, CALHM2, CALM3, CAV2, CBLL1, CCDC177, CCDC30, CCL25, CCND2, CCNF, CD47, CDH16, CDH3, CDH8, CDHR1, CEP83, CFLAR, CHAC1, CHEK1, CHMP4A, CLCNKB, CNOT4, COL4A6, COPS7B, COPS8,
CRX, CTBP2, CTRL, CXCR4, DAP, DAPK1, DCAF11, DDB2, DDX31, DGAT1, DGCR6L, DICER1, DNAJC24, DNASE1L2, DSTNP2, DYNC2LI1, DYNLT3, EAPP, EI24, ELAVL2, ELOVL6, ENC1, ENPP1, EPS15, ERG,
ERO1A, FAM13B, FBLN1, FBXO7, FOXC2, GABARAPL1, GDF10, GFAP, GLUL, GNL3L, GUF1, HAB1, HIGD1A, HLA-DRA, HMGN4, HNF4G, HSPA13, HSPH1, HUNK, HUS1, IFNGR1, INF2, ING1, ITGB1BP1, JADE2,
KCND3, KCNK5, KDELR2, KIF18B, MEAK7, MELK, MOCS2, MPC1, MPC2, NPAS2, NPDC1, NPM3, NPR1, NR0B1, NR0B2, NR1H2, NRG1, NSUN3, NSUN5P1, OAT, PCCB, PCLAF, PGAM1, PGGT1B, PGRMC1,
PIGF, PMS2P1, POLE2, POLR1HASP, PPP2R3C, PRPH, PRRC2C, PSMB4, PTK2B, PYY, RBKS, REG1CP, RSU1, RTN3, SLC27A3, STXBP1, TAF1A, TALDO1, TANC2, TBC1D9B, TCERG1, TCTA, TMEM59L, TMEM63A, TOX4,
TRAM2, UBE2C, UBQLN2, YME1L1, ZNF329, ZNF493, ZNF821, ZNF83, ZNF84, ZNF93, ZNRF4, ZP2, ZRSR2, ZSCAN12, ZSCAN16, ZWILCH, ZWINT, ZXDB, ZXDC, ZYX, ZZEF1

Down-regulated or lower (261):
FRAT1 GJB5 FXR2 ARHGAP33 CPNE6 CD69 DUSP4 CNOT8 DHRS12 ATP5PD ARL3 BRIX1 DLD PLS1 NR2F6 DEGS1 FEZ2 CD27 AIMP2 ATXN7L1 FAM215A KIFBP RETREG2 COL4A6 CROCCP3
RHOV ATP2A3 DHX29 VCAN NALF2 CNOT3 PPID SNHG20 BTF3 FKBP1A ITGB5 CD320 AK2 ST6GALNAC2 CLEC1B FLAD1 AMPD2 PIGB PBX1 IREB2 IQGAP1 ITGB3 EIF5A CALR ASPH
C22orf31 CDC14A PEBP1 CAPN9 OPLAH AHCYL2 BLCAP STAMBP RC3H2 IFT81 EID1 ARMH3 PMP22 CYLD P3H2 DOCK5 PUF60 POU4F3 GUCY1A2 CAPRIN1 ATG12 AICDA DPF2 CRYBB1 HOXA2
COPE FGFR2 LINC00574 ABHD5 XK ARID3B IFRD1 ST3GAL6 ABCC3 CEP170 COCH PRKCI CEP57 CLCA2 CCDC144A CDKN2D GALNT10 ATN1 DNAJC1 CLEC7A RALB KCNK15 SNTB2 PODNL1 GHR
RBM48 OXCT1 YJU2 PPIG CACNA1S GNAS CHRNA4 ARMCX5 NRXN2 DDOST SEC61A2 ANXA2P2 POU4F2 ATP5MJ SPDL1 HFE DSN1 IGF2R CACNA2D1 FOXG1 ESRRA DAXX BDH2 ATF6 CCNC
ARMC9 PNLIPRP2 GAPDH NPBWR2 CACNA1I GPLD1 BBS7 PPP1R17 ATP8B2 CDH4 CDC42BPA CACNB2 AGBL5 EPHB1 EHD3 ACTR5 GPRASP3 FH CLN3 NPRL3 CEP85 CDK1 CREBZF DNASE2 AP1S2
GABRG2 RITA1 ALDOA ATP5PB CNTNAP1 FOXO3 ATF7IP GHRHR ASAP3 ADO ATP6V1D DDX60 AJAP1 HNRNPH2 CD7 ACSBG1 ADCY1 CLTCL1 GTPBP4 ARSL CDC42SE1 B9D1 BABAM2 PTPN13 CD63
ADI1 ERVMER34-1 ARID1A AKAP9 CYP1A1 DENR HESX1 COL10A1 ACVRL1 CILP DHX34 ADAMTS2 NGRN B4GALT3 FRMPD4 MAPKAPK5 CREM ABCB1 DKFZP434A062 CNOT4 COMT ADCY2 CAPNS1 EPS8 GK
LONRF3 STAT5B CDH18 IL1R1 TEX41 AKR1C1 CEP135 GRAMD1C PMPCA BCAT1 APPBP2 CDC42 CYB5B RPL23AP7 HUS1 ASGR1 PGRMC1 AP1S1 CTRB2 BECN1 HES1 BCLAF1 CFAP410 RADX TWF2
CADM4 DICER1 ANXA2P1 DENND1C HAX1 DLGAP5 TMEM268 PPAT KNG1 IL27RA FBXL18 COL11A2 ATP6V0E1 GYG2 PIK3R3 GCAT ARHGEF6 ENSA ETFB CALML4 PGM1 BCAT2 RRN3 KCNN2 PMEPA1
CEACAM5 CREBBP HBB STK10 CACNB1 EBP BRCA2 RAB11FIP2 PRR5 ADGRB3 CPS1

Gene list: CPC006 A375 24H-BRD-K49371609-0.09
